# Galantamine-110 mg/kg in CMC-Rat-Heart-1d

Organism: Rattus norvegicus
Source: Enrichr library DrugMatrix
Set type: genes differentially expressed in rat or human cells and tissues after a compound
Resource: https://ntp.niehs.nih.gov/drugmatrix/

Up-regulated or higher (310):
Ehd2, Alpk3, Mrps9, Adgre5, Slc2a4, Fam111a, Ndufa10l1, Hprt1, Kat2b, Hhatl, Rexo2, Lrrfip2, Apoo, Ankmy2, Acadm, Fmc1, Rassf1, Id3, Sdf2l1, Cisd1, Gda, Dnajc15, Psmd3, C1h11orf58, Baz1b,
Cotl1, Kmt5c, Nipsnap1, Srsf5, Abcb6, Ilk, Plec, Fxyd2, Ube2b, P4hb, Kbtbd2, Coq7, Lage3, Rab11b, Psmb7, Mrps23, Tmem212, Tmem256, Phospho1, Coa5, Arap1, Pyroxd2, Cox14, Cox6a2, Tle5,
Ndufaf8, Tnni3, Pla2g5, Cavin2, Prcc, RT1-Da, Lmcd1, Flna, Magt1, Pdrg1, ARD1, Arl15, LOC120101643, Mrps31, Sert1, Slc25a4, Apoe, Klf9, Itgb1bp2, Prdx2, Cog2, Nmnat3, Cyp4b1, Pdp1, Hrc,
Eif4g2, Gpc1, Xirp1, Efnb3, Rfc2, Emc10, Rapgef5, Aoc3, Psmb10, Srgn, Gpihbp1, Cyb5b, Tgif1, Psme1, Ndufs7, Snx33, Pdlim3, Lias, Fuom, Rraga, Amhr2, Dhrs11, Hadhb, Iah1, Eif5,
Usp2, LOC690109, Tmem14c, Polr2i, Atp1b1, Per1, Selenop, Maf1, Trim72, Man1c1, Sparcl1, Fbh1, Ccng1, Atg16l1, Akr1b1, Slc4a3, Cd36, Ntmt1, Marchf6, Ldhal1, Plcg1, Ttc1, Aqp7, Fgf9, Rpl6,
Clpp, Babam2, Ucp2, Pdk1, Gfm1, Higd2a, Id1, Armc10, Hspb6, Ypel3, LOC100125365, Tefm, Wbp2, Poglut3, Gpx3, Rrad, Penk, Clic2, Mtarc2, Mbd3, Gadd45a, Marcksl1, Grpel1, Txnip, Laptm4b,
Sptbn1, Ddc, Samm50, Plekhf1, Atp5f1d, Psmb3, Puf60, Srm, Pttg1ip, Tent4b, Sertad1, Tmem50b, Dst, Immt, Adprhl1, Gbe1, Slc25a33, Trim63, Mmrn2, Tmem41a, Gtf3c2, Stmp1, Cdk19, Atf3, Prps1,
Vamp5, Dpp7, Mrpl15, Gstp1, Tarbp2, Med25, Mrpl16, Ppp1cc, Acadvl, Dab2ip, Acad8, Acaa2, Rtl8a, Atp6v1c1, Anxa2, Macrod1, Suclg1, Arf5, Med1, Eps8, Atp5mc2, Tns1, Tmem38a, Cops4, Akr1a1,
Cops9, Tmem205, Pcsk6, Cavin3, Fhl2, Dnpep, Pnpla2, Jun, Kctd1, Dmac1, Smtn, Bpnt1, Ube2z, Hddc3, Arhgap21, Rtn2, Dlc1, S100a1, Herpud1, Rnf10, Pdk4, Itga7, Gnb1, Ppp1ca, Unc119,
Tst, Ndufb11, Rps6, Pkig, Sar1b, Tyrobp, Lamp1, Coq10a, Dus1l, Dsp, Ppa1, Phldb1, Tcp1, Mat2b, Gclm, Rangrf, Mrpl17, Acadl, Vps29, Bsg, Mtf1, Fndc1, Coa4, C18h18orf32, Tmem50a,
Zeb1, Myoc, Tab1, Nedd8, Hao2, Btf3, Acads, Slc48a1, Mypn, Cox10, Lamtor1, Uqcc2, Fam76a, Celsr3, Hadh, Mrps16, Mrps24, Ddx1, Plxnb1, Smim7, Bhlhe41, H1f0, Map3k12, Sox18, Dpagt1,
Adamtsl4, Ubl4a, Rpl12, Fkbp1a, Smad5, Jam2, Srp68, Dalrd3, Sav1, Zfp219, Ddx50, Mrpl28, Alas1, Plpp7, Ndrg4, Slc25a30, Ankrd9, Psmd4, Idh3g, Furin, Pole4, Ptp4a3, Mtch2, Dhrs7c, Use1,
Ap2m1, Tcea3, Nedd4, Hspb8, Card19, Bola3, Rbpms2, Neurl2, Pmpca, Hspa8

Down-regulated or lower (290):
Abi3bp, Acat1, Acot13, Acta1, Acta2, Actn2, Actr10, Adora3, Adsl, Auh, Akt1, Alas2, Aldh6a1, Alkbh3, Amfr, Ankrd13c, Arf4, Arid2, Arl6ip5, Arl8b, Asic3, Atp5f1a, Atp5f1c, Atp5mc1, Atp5mf,
Atp5po, Atp6v1f, Bckdhb, Bmal1, Bpgm, Bri3, Btbd1, Bzw2, C17h6orf62-ps1, C1qbp, Calm2, Capn7, Cav1, Cavin1, Ccdc80, Ccn2, Ccni, Cd48, Cdc42, Cdkn1a, Cfl1, Chchd3, Chpt1, Churc1, Ciao2b,
Ckm, Clpx, Clta, Cltc, Col4a1, Col4a5, Col5a1, Col5a3, Col6a1, Col6a3, Copz1, Coq3, Cox5a, Cox7b, Cox8b, Cpt1b, Cr1l, Cryab, Cs, Cxxc5, Cycs, Dapk1, Dcn, Depp1, Dnaja2,
Dstn, Dusp2, Dynll1, Dyrk2, Ece1, Echs1, Eef1b2, Eef2, Efr3a, Egln3, Ehd4, Eif3h, Eln, Esd, Etfb, Faap24, Fabp4, Fam162a, Fblim1, Fermt2, Fhl1, Fndc3b, Fyttd1, G0s2, Gabarap,
Gja1, Glod5, Glul, Gpha2, Hacd2, Hdac7, Hfe, Hibadh, Hk1, Hltf, Hmga2, Hmgb1, Hmgn1, Hmgn3, Hnrnpk, Hnrnpm, Hsbp1, Hspa5, Hspb3, Hspb7, Hspe1, Idh3a, Igfbp3, Inpp5a, Irf2bpl,
Irf7, Isca1, Itgb1, Kank1, Kcna2, Kdelr1, Kdelr2, Kgd4, Lars1, Ldaf1, Ldb3, Ldha, Ldhb, Lhfpl6, Lrpprc, Lsm5, Ltap1, Ltbp4, Lum, Manf, Mcrip2, Mdh2, Mef2a, Mgat3, Mgp,
Miga2, Mknk1, Morc3, Mrpl11, Mrpl18, Mrpl27, Mrpl3, Mrpl41, Mrps30, Mrps35, Mtx2, Myl3, Napa, Ndfip1, Ndufa3, Ndufb5, Ndufb7, Ndufb8, Ndufs2, Ndufs6, Ndufv2, Nfib, Nlgn2, Nme2, Nnt,
Nptn, Nrep, Os9, Pabir1, Pacc1, Pacsin2, Palm2akap2, Pcbp1, Pdcd6ip, Pde4dip, Pecr, Perp, Pgam1, Pgap6, Pln, Plpp3, Pofut2, Popdc2, Postn, Ppfibp1, Ppp1r3c, Ppp2cb, Ppp4r1, Prph, Prpsap2,
Ptpn11, Pts, Qki, Rab21, Rab5if, Rad23b, Ran, Rbbp7, Rbis, Rcan2, Retreg1, RGD1561181, Rgs5, Rhoa, Rhot1, Rnase4, Rpl23, Rpl29, Rpl32, Rpl35a, Rpl39, Rps10, Rps17, Rps20, Rps3a,
Rps8, Rpsa, Rrp7a, Rsl1d1, Rxrg, Selenof, Septin2, Sft2d2, Sh3bgr, Shisa5, Shmt2, Slc25a3, Slc38a2, Slc7a12, Smpd1, Snapin, Snrnp27, Snrpb, Snrpel1, Snx3, Sod1, Son, Sorbs1, Sorbs2, Sparc,
Spcs3, Stard7, Sypl1, Tacr1, Tagln, Tceal8, Tcf4, Tfrc, Tgm2, Timm10, Tln2, Tmed10, Tmed9, Tmem204, Tmod1, Tpm1, Tpm2, Tpt1, Tsc22d4, Tsen34, Tspan3, Tubb4b, Ube2j2, Ubl3, Ugp2,
Uqcrc2, Uqcrh, Vdac2, Vdac3, Vegfa, Vmp1, Vps25, Wdr13, Wdr83os, Wsb2, Ybx1, Ybx3, Ywhah, Zfand6, Zfp36l1
